Gene set: A549 CYCLOCYTIDINE HCL 100NM 24H
Species: Homo sapiens
Database: Enrichr library Sciplex Drug Perturbation Signatures 2025
Set type: genes differentially expressed after treatment with a drug or compound
Resource: https://jaspar.elixir.no/

Up-regulated or higher (500):
ATG4B, ZKSCAN1, MORC4, LASP1, SYT1, RSPRY1, ARPC3, SASS6, SVIL, XRCC4, UIMC1, ZNRF3, PROCR, STAU2, TUBB, RBL1, YAP1, SMIM14, RPS15, MYO5C, NUDT5, XPO1, MDM2, PSIP1, EYA3,
BRI3BP, RPS21, TOP2A, PIP5K1A, FLNB, GMPS, YIPF5, AKR1C1, COPA, GFUS, DKK1, COX8A, AKR1B10, PLCE1, ZBTB41, PPP3CA, SIVA1, EDN1, SLC12A2, TNFAIP8, TASOR2, UBL4A, NRCAM, SNTB2, WAPL,
NFATC2IP, POU2F1, PGRMC2, TLE1, GALM, SNAP25, SAPCD2, SH3GL1, ERCC3, ZDHHC14, TFB1M, PIF1, TM4SF18, CSGALNACT1, ACTN4, PTRH2, PPP2R5E, USP15, ZC3H4, AHDC1, POLK, SLMAP, PBX3, NAT8, PAFAH1B3,
H2AZ2, EIF3I, DIAPH3, TFDP2, HACD3, TRIP12, ZBTB20, LRBA, NDUFB2, AIG1, PRKD1, SIPA1L1, KPNA1, PACSIN2, KRT18, BUD13, RFX7, SPC24, RSF1, AMBRA1, SLTM, ZRANB3, MYL6, PPIB, AKT2,
PRSS23, TSPAN15, TBC1D14, CDC73, UACA, BASP1, POLR2L, NEB, GPRIN3, ARFGEF2, PTBP3, HMGCS1, MAP3K13, PDE4B, FBXL7, TGFB1, MYOF, KRT8, BICD1, ELOVL5, PDE3A, KRT19, SUZ12, CBL, MTOR,
DEPDC1B, USP53, TAX1BP1, RPS12, LDHB, LMBR1, SLC23A1, ABTB3, RPL10A, LIMCH1, SWAP70, NANS, COX5B, SFTPA2, NAGLU, FUBP1, SRGAP2, VEZF1, AKR1C2, SETD7, MOGAT1, VCP, PCNX1, BCAP31, AP2B1,
BOD1L1, DNAJC2, SLC9A8, CEP128, RTN3, FCHSD2, MLLT3, MOK, FKBP4, HNRNPA1, DDX5, KIF18B, VIRMA, LYN, EIF4G3, CNOT1, TPI1, RRBP1, RCCD1, ECT2, PRKRIP1, XRCC6, PTGR1, ARHGAP18, CEP170,
KLHL5, MYO1B, CTNND1, CAMK1D, PCDHB16, ALDH3A1, STAU1, MRPL13, C5, PDZD8, CEP350, SEC23IP, SRC, RAB27A, BFAR, SCD5, UBE2H, TSPAN3, GSTP1, ZDHHC20, ELMOD3, EIPR1, AP2S1, COL18A1, KRTAP11-1,
SEC14L1, MGME1, TMEM97, SETD1A, PSPC1, ACACA, PARD3, HNRNPA2B1, RPUSD3, KIAA0586, NDFIP1, PDIA6, RC3H2, RHOBTB1, NSD1, STX8, NCAPG2, YLPM1, TAF3, ACAD10, CUEDC1, GLG1, FAM222B, PRIM2, LDLRAD4,
DDB2, SLC35F5, TET3, QSER1, ANKRD11, EPB41L4A, ABHD2, DOCK10, SRGAP1, UBAP2, RAB8A, DHX34, MAP4K4, ZC3H13, ADIPOR2, CLSTN1, PAPSS2, TM4SF4, CAP1, ANXA11, H1-10, GRB2, USP11, WDR62, PLEKHA6,
SKAP2, NBR1, TIMMDC1, NEDD4L, CENPP, MTERF3, CEP112, ADNP, ITPK1, ZNF765, PKM, RBFOX2, FTO, GGT1, DIAPH2, WNK1, SPATS2, DBF4B, AUTS2, TRAM1, ASPM, S100A11, RPS19, FDPS, HIPK2,
MBNL1, ABLIM1, AFG2A, PLXNB2, TCF7L2, MELTF, HSP90B1, RPS2, NRP1, IWS1, ABCC2, SH3RF1, GMEB1, IARS2, DNAJC1, DNAJA1, CKAP5, RBM47, STIL, GAPDH, RNF10, BCKDHB, LARP4, UBP1, ASCC1,
SUGP2, CKAP2, SUPT6H, SIDT1, DNA2, ZFR, ATP2B1, GCNT2, HNRNPU, FGFR1, CAMK2N1, OLA1, SCN8A, SYCP2, RPSA, TOP3A, MKI67, RNF213, NDUFC2, IL1R1, NIPAL3, FBXW11, AGR2, AK8, RABGAP1,
ZZEF1, GFOD1, TPRA1, PFKFB3, MELK, MSL2, SAMM50, ROCK2, MON2, TMEM33, IGSF11, MOB1A, FOXM1, SCAPER, POLD3, PRKCA, TRIML2, DDX23, SLC2A13, ASF1B, PRKD2, PPM1D, EPN2, GRID1, RPL15,
GJD3, ATG10, PRKCE, DLGAP3, MEIS2, TP63, LONP1, SEC61A1, CMSS1, FADS2, SAMD5, PDE4D, KANTR, FANCI, MTDH, PRDX5, NR5A2, WDFY1, TUBA1B, CABIN1, SMAD3, PARVA, CENPI, BLTP3B, SAMD1,
KCTD1, ARHGAP11B, PIAS2, CHD3, KRT81, CEACAM6, SENP1, TPR, ZMIZ2, CDK12, PIGN, NSD2, LACTB2, GTF2IRD1, AKAP13, TMBIM6, STOM, RNF181, KIF14, DHDDS, USP8, TM4SF20, PSMA5, HNF1A, NBEAL1,
GANAB, AGTPBP1, SPINT2, MUSK, SPPL2A, ATP5F1B, MYO1E, CEP152, SPATS2L, NDUFAF6, TSC22D1, AURKB, SRGN, PSPH, ANKFY1, G6PC3, RFWD3, DNAJC22, EPB41L1, FRA10AC1, ASTN2, WDR33, PALLD, MACF1, CENPF,
TAOK3, LMAN2L, PAPPA, GFM2, MIA2, MTUS1, TUBB6, R3HDM2, CCT3, HP1BP3, COL5A2, PTGES2, FKTN, INTS7, B4GALT5, GPHN, SHROOM3, LIMK2, MATN2, NETO2, ZEB1, PHPT1, ELAVL1, DOCK1, ZGRF1,
IQGAP3, ITPRIPL2, GABRB3, MAP7, TPX2, ALDH1A1, NRG2, ECE1, FAM13A, SCARB1, IMMP1L, SHOC2, PHIP, RAPGEF1, LGMN, MACROH2A1, SPECC1, UGGT2, MAGI3, VDAC3, PRR11, NCBP3, G2E3, ZNF644, FGD4,
PTEN, ABCC5, JAK1, PDCD6IP, SRR, EIF5B, SLC6A4, EIF3H, SDC1, BRCA1, NCAPD2, PTPRJ, NDUFS1, TMPO, TUBA1C, ZMYND8, MGST1, ENAH, SLC11A2, PBK, MTMR12, PTK2, ATXN2, RNF111, MAML3

Down-regulated or lower (499):
ABCC1 ABCC3 ABCC4 ABI2 ACER3 ACTG1 ADAM17 AFG3L2 AFTPH AGAP1 AGFG1 AHCYL2 AHNAK2 AK1 AKT3 ALG13 ANAPC5 ANKRD44 ANP32A ANXA2 AOPEP AP1S3 APP APRT ARB2A
ARF1 ARF4 ARHGAP26 ARHGAP5 ARHGEF12 ARHGEF3 ARID1B ARID2 ARIH1 ARL15 ASAP1 ASH1L ATG7 ATOSA ATP1B3 ATP5MC2 ATP9A ATXN3 AVPI1 BAIAP2L1 BCAS3 BCL2L1 BLVRB BMPR1A BPTF
BRAF BRD4 BSG C1QBP CA12 CACNA1D CALM1 CAPRIN1 CARS1 CASK CCDC91 CCDC92 CCNY CCSER2 CCT2 CD151 CD44 CDK19 CDK8 CDKAL1 CDR2 CDYL CEP95 CERS6 CHD9
CHFR CLASP1 CLIP1 CLIP4 CLTA CMIP CMTM4 CMTM8 CNKSR3 CNNM2 CNTNAP3B COL4A5 COMMD1 COMMD10 COP1 COPB1 CP CRIM1 CRK CRLF3 CSNK2A2 CTBP2 CTSD CUL1 CUX1
CYB5B CYP2S1 CYSTM1 DDX56 DDX6 DGKD DHX57 DIS3L2 DLG1 DLG5 DNAAF9 DNAH14 DOCK4 DOCK5 DYNC1H1 EBF1 EEIG1 EFNA5 EGFR EGR1 EHBP1 EHD1 EHMT1 EIF1 EIF3A
EIF3K EIF5AL1 ELMO1 EML4 ENOSF1 EPC1 EPHX1 ERC1 ERCC6L2 ERICH1 ERRFI1 ETHE1 EVA1C EWSR1 EXOC4 EXT1 EZR FAF1 FAF2 FAM177A1 FARS2 FBXO11 FCGBP FGB FHIT
FLOT2 FNDC3A FNDC3B FOSB FOXP1 FRMD3 FSTL4 FTH1 FYCO1 G3BP2 GALNT10 GDI2 GFPT1 GIGYF2 GLS2 GLYR1 GMDS GNG12 GOLM2 GPC6 GPCPD1 GPD2 GRAMD1A GULP1 H3-3B
HDAC7 HDAC8 HERC1 HM13 HNRNPC HNRNPUL1 HSD17B14 IGFBP3 IGFBP4 IMMT INO80 IPO9 IQGAP2 IQSEC2 IRS2 ITFG2 ITGB5 ITM2C ITPRID2 JMJD1C JPT1 KCMF1 KCNT2 KDM3B KDM5A
KIAA0319L KIF3B KIFC3 KLF12 KLHL20 KMT5B KPNA3 KPNB1 KTN1 LARP4B LDHA LDLR LGALS12 LITAF LLGL2 LOC112694756 LPGAT1 LRMDA LRP1B LSM14A LTBP1 LUZP1 LYRM4 MACROD2 MAGED1
MAP1B MAP2K4 MAP3K14 MAP4K3 MARCHF5 MARCHF7 MARCKS MCPH1 MEF2A MEGF8 MEGF9 METAP2 METTL15 METTL16 MFF MKLN1 MLPH MMAB MMS22L MPG MPHOSPH9 MRPS34 MTA3 MTHFD1L MUC5AC
MUC5B MVP MYADM MYH9 MYO10 MYO18A MYO19 MYO1D NBAS NBDY NBEA NCEH1 NCKAP1 NCOA6 NCOR1 NDUFA10 NEBL NEDD4 NEO1 NFAT5 NFATC3 NFIA NFX1 NIPBL NIPSNAP2
NOL10 NQO1 NR1D2 NR6A1 NRAS NRF1 NT5C2 NTN4 NUP88 NXPE3 OGFOD1 PABPC1 PAN3 PARD3B PATJ PAWR PCDH9 PCED1B PCMTD1 PCNX4 PDE10A PDE8A PDS5A PEAK1 PER2
PFKP PHC3 PHF21A PHGDH PHYKPL PIAS1 PICALM PIK3CB PITPNA PITRM1 PLA2G4A PLAA PLIN3 PLOD2 PLPP1 PMEPA1 PPARG PPCDC PPFIA1 PPM1B PPP1R21 PREPL PRKDC PRRC2C PSAT1
PSD3 PSME4 PTAR1 PTGES3 PTP4A2 PTPN12 PTPN4 PTPRF PTPRG PTPRK PUM2 R3HDM1 RAB11FIP3 RAB28 RAP1GAP2 RARRES1 RASA2 RASEF RBFOX3 RBM4 RBMS1 RFX3 RGS17 RHPN2 RICTOR
RILPL1 RLF RNF145 RNF19A RNF220 RNF38 RORA RPL23 RPL31 RPN2 RPRD2 RPS17 RPS29 RPS6KB1 RPS9 RPTOR RSL24D1 RTN4 SAMD4B SBF2 SCFD1 SEC31A SEC63 SELENOI SEMA3C
SEPTIN6 SERPINA2 SERPINE1 SET SETX SF3B1 SFXN5 SGMS1 SHANK2 SINHCAF SLA2 SLC20A2 SLC22A3 SLC25A13 SLC25A37 SLC30A7 SLC35D4 SLC35F3 SLC38A2 SLC39A11 SLC3A2 SLC4A7 SLC7A1 SLC7A11 SLC7A5
SMAD2 SMARCA1 SMG6 SND1 SNRNP70 SNX1 SP3 SPAG9 SPPL3 SQSTM1 SRRM2 STAG2 STK24 SUCLG2 SYNGAP1 TACC2 TANC2 TANK TASOR TBC1D8 TBCK TBL1X TCEA1 TCERG1 TCF12
TEAD1 TENM3 TENT4B TFCP2 TFPI TGIF1 TGM2 THRB THSD7A TLK2 TLN1 TMED3 TMEM41B TMEM87B TMOD3 TMTC2 TNRC6A TNRC6B TNS3 TNS4 TOMM70 TOR1AIP1 TPM4 TRA2A TRIM33
TRIM37 TRIO TRRAP TSC2 TSPAN14 TTC27 TTC28 TUT4 TXNRD1 UBE2D2 UBE2D3 UBE2E2 UBE2G1 UBE2K UBE3C UBE4A UBR4 UGGT1 UNC13A UNK UPF3B USP32 USP34 USP36 USP47
USP7 VPS13B VPS35L VPS53 VSIG10 WASHC4 WASL WDPCP WDR35 WDR43 WDR45 WDR72 WWOX XRCC5 YWHAE YWHAG ZCCHC10 ZCCHC7 ZMYM2 ZMYM4 ZNF146 ZNF3 ZNF33A ZNF518A
